Organism: Homo sapiens
Source: Enrichr library HDSigDB Human 2021
Set type: gene signatures collected for Huntington's disease research
Resource: https://www.hdinhd.org/

Genes (198):
RBMS1, FBLL1, B3GALNT1, WNT3A, TCEAL9, NRXN2, NLRP1, SNU13, SAT1, HLA-DMA, ESD, TTC32, FGF12, CITED4, CNTNAP3C, SLC16A2, GNL3L, FHL1, RAB11FIP1, THNSL2, DNASE1L1, SLC66A3, CTSC, MRI1, MARCHF8,
SLC7A3, DOCK10, ACSM2A, TSHZ3, FBXO17, RPL39L, COL1A2, RPL17, PRUNE2, BEX1, ZBTB40, CYP2E1, ALG13, SLC2A12, CAVIN3, TIPE1, PELI2, ASTE1, PNCK, EPN2, FOXRED2, PLD5, FGF13, TCEAL8, TOP3A,
BEX3, TSC22D1, RPS4X, CYP26B1, IL13RA1, PCDH7, CHST9, ZNF804A, F2RL2, ARL9, SPATC1L, IGBP1C, IGFBP3, HPRT1, EIF2S3B, SH3KBP1, MEIS3P1, KNDC1, QDPR, RAB9A, NGEF, MICB, EIF2S3, ACSM2B, LXN,
DUS3L, CRABP1, FBXO32, CELF2, KCNG1, CACNG6, PDZD2, RGS16, TAP1, GABRB3, NUDT10, TMEM158, CNTNAP3B, BOP1, RIN2, AK4, FZD6, ZNF22, INF2, HOXB7, RND2, IGBP1, CYP1B1, S100A11, MEIS3,
RADX, MGMT, NEK6, CLIC6, BEX2, ACSL4, RAB38, KHDC1L, GPM6B, HLA-DMB, STK26, FSIP1, ZCCHC18, PCDHB5, DGCR8, COMT, KCNQ1, KHDC1, EFEMP2, ARHGAP24, MAP6, GEMIN8, FAM174B, LMTK3, JPH4,
CPNE8, F2RL1, PPP1R14C, CLDND2, CADM2, CA14, BMP7, S100A4, ELAVL2, RAP2C, CNTNAP3, HEY2, FOXN4, TH, GCA, DYNLT3, PLP1, FXYD5, TRAPPC2, SLC16A14, CA5B, ASS1, TBX1, NRARP, MICA,
FOLH1B, FAM110D, TTF2, GOLIM4, MEIS3P2, COL22A1, EXO5, TRIM6, HOXA2, ZFP82, PNKD, ZFAND2A, TSPO, GPC3, RAB3C, WDR44, MYO19, PJA1, MID1IP1, AK4P3, ADGRF5, NDRG4, GSTM2, CYP26A1, EYA1,
GPATCH4, EMID1, ME3, EEF1G, TSC22D3, EPHB1, NUDT11, COL1A1, FZD7, WNT7A, FOLH1, ZCCHC12, SEZ6L2, CFLAR, TMLHE, NHS, SYT17, SYT11, GPX7, RAB33A, OLFM3, RCAN1, MED14

Gene set: HD Markers In hNSCs GSE34201
Study: GSE34201
